Organism: Homo sapiens
Source: Enrichr library LINCS L1000 Chem Pert
Set type: genes differentially expressed after treatment with a drug or compound
Resource: https://clue.io/

Up-regulated or higher (80):
- ACOX1 (acyl-CoA oxidase 1)
- ACRV1 (acrosomal vesicle protein 1)
- ADH5 (alcohol dehydrogenase 5 (class III), chi polypeptide)
- ALDH1B1 (aldehyde dehydrogenase 1 family member B1)
- AMDHD2 (amidohydrolase domain containing 2)
- ANXA2 (annexin A2)
- AP1S1 (adaptor related protein complex 1 subunit sigma 1)
- AP1S2 (adaptor related protein complex 1 subunit sigma 2)
- APOA1 (apolipoprotein A1)
- APOE (apolipoprotein E)
- APOOL (apolipoprotein O like)
- ARL4C (ARF like GTPase 4C)
- ASB4 (ankyrin repeat and SOCS box containing 4)
- BRCA2 (BRCA2 DNA repair associated)
- C11orf71 (chromosome 11 open reading frame 71)
- CA12 (carbonic anhydrase 12)
- CA5BP1 (carbonic anhydrase 5B pseudogene 1)
- CAPZB (capping actin protein of muscle Z-line subunit beta)
- CASKIN2 (CASK interacting protein 2)
- CD58 (CD58 molecule)
- CDK10 (cyclin dependent kinase 10)
- CDK13 (cyclin dependent kinase 13)
- CHERP (calcium homeostasis endoplasmic reticulum protein)
- CHRDL1 (chordin like 1)
- COL1A1 (collagen type I alpha 1 chain)
- COPS7B (COP9 signalosome subunit 7B)
- CPNE6 (copine 6)
- CREG1 (cellular repressor of E1A stimulated genes 1)
- DCAF11 (DDB1 and CUL4 associated factor 11)
- DHRS12 (dehydrogenase/reductase 12)
- DR1 (down-regulator of transcription 1)
- DSC3 (desmocollin 3)
- ECEL1 (endothelin converting enzyme like 1)
- EDA (ectodysplasin A)
- EDDM3B (epididymal protein 3B)
- EDEM3 (ER degradation enhancing alpha-mannosidase like protein 3)
- ELK1 (ETS transcription factor ELK1)
- EPB41L1 (erythrocyte membrane protein band 4.1 like 1)
- EPOR (erythropoietin receptor)
- GADD45A (growth arrest and DNA damage inducible alpha)
- GHR (growth hormone receptor)
- GNB5 (G protein subunit beta 5)
- GOLGB1 (golgin B1)
- GRK6 (G protein-coupled receptor kinase 6)
- GTF2E2 (general transcription factor IIE subunit 2)
- HSPH1 (heat shock protein family H (Hsp110) member 1)
- IGFBP1 (insulin like growth factor binding protein 1)
- IGHM (immunoglobulin heavy constant mu)
- LAMA3 (laminin subunit alpha 3)
- MAP3K4 (mitogen-activated protein kinase kinase kinase 4)
- MELK (maternal embryonic leucine zipper kinase)
- MPIG6B (megakaryocyte and platelet inhibitory receptor G6b)
- NFKB2 (nuclear factor kappa B subunit 2)
- NOTCH1 (notch receptor 1)
- POU5F1P4 (POU class 5 homeobox 1 pseudogene 4)
- PRCP (prolylcarboxypeptidase)
- PRDX6 (peroxiredoxin 6)
- PTK2B (protein tyrosine kinase 2 beta)
- PTPRF (protein tyrosine phosphatase receptor type F)
- RANBP9 (RAN binding protein 9)
- REX1BD (required for excision 1-B domain containing)
- SLC25A14 (solute carrier family 25 member 14)
- SLC2A6 (solute carrier family 2 member 6)
- SLC5A6 (solute carrier family 5 member 6)
- SMC1A (structural maintenance of chromosomes 1A)
- SPP1 (secreted phosphoprotein 1)
- TMEM97 (transmembrane protein 97)
- VCAM1 (vascular cell adhesion molecule 1)
- VWA7 (von Willebrand factor A domain containing 7)
- ZNF586 (zinc finger protein 586)
- ZNF783 (zinc finger protein 783)
- ZNF787 (zinc finger protein 787)
- ZNF79 (zinc finger protein 79)
- ZNF813 (zinc finger protein 813)
- ZNF814 (zinc finger protein 814)
- ZNF816 (zinc finger protein 816)
- ZNF91 (zinc finger protein 91)
- ZNHIT2 (zinc finger HIT-type containing 2)
- ZNHIT3 (zinc finger HIT-type containing 3)
- ZNHIT6 (zinc finger HIT-type containing 6)

Down-regulated or lower (61):
ACSBG1, AGER, AKAP13, ALDH9A1, ALDOA, ALG12, ALMS1, AMIGO2, AP1M2, APPBP2, ARL3, ASIC2, ATP6V1D, ATRX, AXIN1, BLCAP, BLTP1, BMP7, BTN3A1, C2CD2, CAMK2G, CD52, CD84, CDC16, CENPA,
CES3, CLEC1B, CLN8, CTSE, DBP, DCAF7, DDOST, DDR1, EHBP1, EPHA3, FERMT2, FEV, GABRR2, GAPDH, GLOD4, GPATCH3, HNRNPH2, HNRNPH3, IGHM, KNG1, NALF2, NPRL3, NUDT21, OXCT1, RECK,
RFX5, SH3BP5, SLF2, TIMM17B, TJAP1, TMCO1, TOP2A, TSPAN3, TSSK2, UGDH, VPS72

Set: CPC013 PC3 24H-BRD-K64606589-10.0
